Gene list: GSK-1059615
Species: Homo sapiens
Database: Enrichr library LINCS L1000 Chem Pert Consensus Sigs
Set type: genes differentially expressed after treatment with a drug or compound
Resource: https://maayanlab.cloud/sigcom-lincs/#/Download

Up-regulated or higher (242):
PROM1 WDR13 MGLL NAP1L1 RERE YPEL1 YKT6 DOCK9 TPBG SORBS3 CAMK2N1 JMJD1C PNRC1 MNT IRS2 CLK2 EIF3E SLC38A2 NBR1 R3HDM2 TXNIP EFEMP1 CCNL2 COL4A1 IGBP1
GOLGA8H TMSB15A HAUS4 CDK19 KLF7 ASPN VPS13B DDX17 EIF3L MARF1 PAN2 PARP6 SYF2 CLEC2B PRKCSH BAZ2B EIF3H CP BRD8 NOTCH2NLA C2CD5 NOP53 TNFSF10 ABCC3 JUP
POLD4 NCOA2 ING4 PRRC2B PDGFD HECA SLC25A6 TBC1D2B POGZ SNX1 RGL2 PLXNB2 CYTH1 ASPM ADAM28 AMIGO2 RETREG3 AKAP9 CDKN2C YIPF3 ATP5MC2 GALC CIRBP SPATA20 PTOV1
RSRP1 MARCKS GRAMD1C CCNB1IP1 CPSF1 KIF13B SYT17 NONO LXN GSDMB IGF1R TTC3 CREBBP CST1 PLSCR4 DDB2 PDK2 ZC3H4 IRS1 BICRAL GBP2 CENPF UBXN1 ITGB5 NAV2
MYC PWWP3A POSTN LDLRAD4 TFPI2 HDAC6 EZH1 EIF3D OFD1 PCMTD2 SLC35E2B SLC2A10 PABPC3 SEC14L1 MMP7 PPP2R5C BGN DUSP6 APOD MTA1 P4HTM WDR45 KIF11 NDC80 LIG1
SYNE2 CALCOCO1 FAM193B CTDSP1 FXR1 HSD17B11 MN1 CAMLG KIF20A LTBP3 PLEKHA5 NUMA1 MARCKSL1 LY75 ZNF83 EIF3F GUSB HMGB2 TSC2 DUSP4 DEPP1 OXTR SMARCC2 EIF4B PAPOLG
CCN2 PIK3IP1 TGIF1 TP53 STON1 CBX7 LETMD1 LBH PTCH1 XYLT1 EDN1 GABRP MACF1 CCDC28A WDTC1 ERBB2 PILRB COL5A2 PPP1R13L INSR SYT1 AKT3 WDR19 EEF2 PDS5A
OBSL1 CDK14 CCNG2 NT5E CDK5RAP3 LEPR VPS51 TUG1 PABPC4 ZC3H11A CDKN1B ITGA3 KCNN4 OGT FOXO4 FRAT1 THBS3 IVNS1ABP ABCA1 BAG6 EPS8 TUT7 TOP2A SUN2 HBP1
PLAT HSD17B2 FOXN3 DPYD WNK1 ADCY1 CBX5 GOLGA8A JADE2 PDCD4 ANO1 ZNF217 MTMR11 BTG1 SPSB3 SPOCK1 CSAD RPL36 GCC2 VCAN HNRNPA1 NPIPA1 SOX4 UBE2C GPSM2
IMPDH2 ZNF638 RAB40B TNKS ATP9A GRN RALGDS SPRY2 SIK2 FAXDC2 GAS1 WEE1 TMEM50A RTN2 MBOAT2 F2R ACTA2

Down-regulated or lower (248):
AACS, ABCG2, ACAT2, ACE2, ACOT7, ACSL3, ADAMTS1, ADK, AGT, AK2, AK4, AKR1B10, ALDH1A1, ALDH3A2, ALDOA, ALDOC, AP1S1, APOO, ASNS, ATF3, ATP1B3, ATP5F1C, ATP5MC1, ATP5MC3, ATP6V0B,
BAG2, BCAP29, BLVRB, BNIP3, CALML4, CCDC86, CD320, CDH1, CDKN1A, CETN2, CFD, CHORDC1, CHPT1, CKB, CLU, COMMD10, COPS4, CORO1C, CSTA, CSTB, CTSC, CTSH, CTSZ, CXCL13, CXCL8,
CYB5A, CYCS, CYP4B1, CYP51A1, DBI, DDIT4, DEF8, DES, DHCR24, DHCR7, DLAT, DLD, DNAJA2, DUSP14, EBP, EEF1E1, EGLN3, EIF4EBP1, ELOVL6, FABP1, FADS1, FADS2, FAH, FAM162A, FASN,
FDFT1, FDPS, FDX1, FKBP14, FLRT3, FOLR1, FOXF1, G6PD, GALE, GCH1, GCLM, GDE1, GHITM, GLRX2, GLRX3, GM2A, GOT1, GPI, GPNMB, GPX3, GRPEL1, GTF2A2, GYG1, HACD1, HEATR3,
HIGD1A, HK2, HMGCS1, HMOX1, HSD17B12, HSPA14, HSPA4L, HSPB8, HSPE1, HSPH1, IDH1, IDH3A, IDI1, IFI30, IL13RA2, IL1RN, IL32, INSIG1, ISG15, JMJD6, JPT1, KAZN, LAPTM4B, LCP1, LIPA,
LMO4, LRPAP1, LRRC59, LSM1, LSS, LTF, MAGEA3, MAGEA6, ME1, MMP12, MOCS2, MPC1, MRPL35, MRPL42, MRPS11, MRPS7, MRTO4, MSMO1, MTCH2, NAT1, NDUFA6, NDUFA8, NDUFAB1, NDUFAF1, NDUFAF4,
NDUFB3, NDUFS6, NEU1, NME1, NOP16, NPL, NQO1, NSDHL, ODC1, OLFM4, P4HA2, PAK1IP1, PCCB, PCOLCE2, PCP4, PDSS1, PEA15, PELO, PEX3, PFKP, PFN2, PGAM1, PGC, PGD, PGK1,
PHLDA2, PHYH, PIR, PITRM1, PLA2G2A, PNO1, PNP, POLR3G, POLR3K, POMP, POP4, PPIC, PRDX2, PREPL, PSAT1, PSMA4, PSMC2, PSMD12, PSMD14, PSMG1, PTGDS, QDPR, QPRT, RAB1A, RAB32,
RAB5IF, RAP1GDS1, RDH11, REG1A, RIOX2, RIT1, RPL26L1, RPP40, RRAGD, RRP15, RRS1, S100A10, S100A8, S100A9, SAR1B, SC5D, SCARB1, SCD, SDF2L1, SDHAF3, SELENOT, SLC25A4, SLC25A46, SLC2A3, SLC2A6,
SLC31A1, SLC47A1, SNRNP25, SORD, SPP1, SQLE, SRPRB, SSR1, STXBP6, TCF21, TFRC, TIGAR, TIMM17A, TIMM8B, TMEM38B, TPD52L1, TRIM16, TUBB2A, UCHL3, UQCRFS1, VAMP8, VLDLR, WDR77
